# diazoxide-7168

Organism: Homo sapiens
Source: Harmonizome dataset CMAP Signatures of Differentially Expressed Genes for Small Molecules
Set type: small molecule perturbation
Association: gene-small molecule associations by differential expression of gene following small molecule perturbation
Measurement: gene expression by microarray

Increased expression (100):
- BMP1 (bone morphogenetic protein 1)
- RASSF1 (Ras association domain family member 1)
- ITM2B (integral membrane protein 2B)
- NEAT1 (nuclear paraspeckle assembly transcript 1)
- PACS1 (phosphofurin acidic cluster sorting protein 1)
- CDH8 (cadherin 8)
- KLHL22 (kelch like family member 22)
- PI4K2A (phosphatidylinositol 4-kinase type 2 alpha)
- ZNF451 (zinc finger protein 451)
- IFITM1 (interferon induced transmembrane protein 1)
- NEDD9 (neural precursor cell expressed, developmentally down-regulated 9)
- IDS (iduronate 2-sulfatase)
- DCAF1 (DDB1 and CUL4 associated factor 1)
- PLA2G4C (phospholipase A2 group IVC)
- GON4L (gon-4 like)
- SKIL (SKI like proto-oncogene)
- ITGA3 (integrin subunit alpha 3)
- ATP2B4 (ATPase plasma membrane Ca2+ transporting 4)
- RTEL1 (regulator of telomere elongation helicase 1)
- TNFRSF10B (TNF receptor superfamily member 10b)
- TMPO (thymopoietin)
- EGFL7 (EGF like domain multiple 7)
- KDM8 (lysine demethylase 8 (putative))
- SFTPB (surfactant protein B)
- GUSBP3 (GUSB pseudogene 3)
- HDAC11 (histone deacetylase 11)
- PLEKHM1 (pleckstrin homology and RUN domain containing M1)
- SRSF5 (serine and arginine rich splicing factor 5)
- MCC (MCC regulator of Wnt signaling pathway)
- GPR137 (G protein-coupled receptor 137)
- SLC25A21 (solute carrier family 25 member 21)
- TEP1 (telomerase associated protein 1)
- RIMS2 (regulating synaptic membrane exocytosis 2)
- NOL12 (nucleolar protein 12)
- PTBP3 (polypyrimidine tract binding protein 3)
- SPTLC2 (serine palmitoyltransferase long chain base subunit 2)
- EMC1 (ER membrane protein complex subunit 1)
- SYBU (syntabulin)
- C10orf95 (chromosome 10 open reading frame 95)
- CTDSPL (CTD small phosphatase like)
- GSTP1 (glutathione S-transferase pi 1)
- POLL (DNA polymerase lambda)
- CTNS (cystinosin, lysosomal cystine transporter)
- CFLAR (CASP8 and FADD like apoptosis regulator)
- SERPINF1 (serpin family F member 1)
- CD58 (CD58 molecule)
- KLHL27 (kelch like family member 27)
- SIK2 (salt inducible kinase 2)
- RPLP2 (ribosomal protein lateral stalk subunit P2)
- ZNF440 (zinc finger protein 440)
- CRKL (CRK like proto-oncogene, adaptor protein)
- MAP3K1 (mitogen-activated protein kinase kinase kinase 1)
- LYPD1 (LY6/PLAUR domain containing 1)
- CD302 (CD302 molecule)
- RBFOX1 (RNA binding fox-1 homolog 1)
- OTUD3 (OTU deubiquitinase 3)
- NKTR (natural killer cell triggering receptor)
- SLC6A9 (solute carrier family 6 member 9)
- CSTA (cystatin A)
- HFE (homeostatic iron regulator)
- IFT22 (intraflagellar transport 22)
- MYO1B (myosin IB)
- AKR1C2 (aldo-keto reductase family 1 member C2)
- PDE6B (phosphodiesterase 6B)
- VIPR2 (vasoactive intestinal peptide receptor 2)
- CLASP2 (cytoplasmic linker associated protein 2)
- ZNF573 (zinc finger protein 573)
- TMEM120B (transmembrane protein 120B)
- TBC1D17 (TBC1 domain family member 17)
- H2BC4 (H2B clustered histone 4)
- CYP24A1 (cytochrome P450 family 24 subfamily A member 1)
- ARAP2 (ArfGAP with RhoGAP domain, ankyrin repeat and PH domain 2)
- GAS7 (growth arrest specific 7)
- RXRA (retinoid X receptor alpha)
- ADAM17 (ADAM metallopeptidase domain 17)
- HAMP (hepcidin antimicrobial peptide)
- SEMA4D (semaphorin 4D)
- EPHB6 (EPH receptor B6)
- MAPK11 (mitogen-activated protein kinase 11)
- TAPBP (TAP binding protein)
- HRK (harakiri, BCL2 interacting protein)
- ATM (ATM serine/threonine kinase)
- TTC9 (tetratricopeptide repeat domain 9)
- ZNF609 (zinc finger protein 609)
- MIA2 (MIA SH3 domain ER export factor 2)
- MBNL2 (muscleblind like splicing regulator 2)
- SCAI (suppressor of cancer cell invasion)
- MBD3 (methyl-CpG binding domain protein 3)
- BRF2 (BRF2 general transcription factor IIIB subunit)
- SSX3 (SSX family member 3)
- SGSH (N-sulfoglucosamine sulfohydrolase)
- RASSF2 (Ras association domain family member 2)
- SGCB (sarcoglycan beta)
- RER1 (retention in endoplasmic reticulum sorting receptor 1)
- SOX4 (SRY-box transcription factor 4)
- SAMD9 (sterile alpha motif domain containing 9)
- PRKCE (protein kinase C epsilon)
- NEK11 (NIMA related kinase 11)
- DFFB (DNA fragmentation factor subunit beta)
- SUGP1 (SURP and G-patch domain containing 1)

Decreased expression (99):
- ALG12 (ALG12 alpha-1,6-mannosyltransferase)
- ANKEF1 (ankyrin repeat and EF-hand domain containing 1)
- ARHGEF1 (Rho guanine nucleotide exchange factor 1)
- ASPHD1 (aspartate beta-hydroxylase domain containing 1)
- AXIN1 (axin 1)
- BACE1 (beta-secretase 1)
- BAHD1 (bromo adjacent homology domain containing 1)
- BAP1 (BRCA1 associated deubiquitinase 1)
- BCAS1 (brain enriched myelin associated protein 1)
- BEX4 (brain expressed X-linked 4)
- C1orf56 (chromosome 1 open reading frame 56)
- C6orf47 (chromosome 6 open reading frame 47)
- CALCOCO1 (calcium binding and coiled-coil domain 1)
- CASD1 (CAS1 domain sialic acid O acetyltransferase 1)
- CBX4 (chromobox 4)
- CCDC9 (coiled-coil domain containing 9)
- CDK9 (cyclin dependent kinase 9)
- CEP85 (centrosomal protein 85)
- CIC (capicua transcriptional repressor)
- COCH (cochlin)
- CPTP (ceramide-1-phosphate transfer protein)
- CRYL1 (crystallin lambda 1)
- CWC25 (CWC25 spliceosome associated protein)
- DEAF1 (DEAF1 transcription factor)
- DHX35 (DEAH-box helicase 35)
- EEF1AKMT3 (EEF1A lysine methyltransferase 3)
- ENTPD6 (ectonucleoside triphosphate diphosphohydrolase 6)
- FKBP14 (FKBP prolyl isomerase 14)
- FLCN (folliculin)
- FOSL1 (FOS like 1, AP-1 transcription factor subunit)
- FOXA1 (forkhead box A1)
- FPGS (folylpolyglutamate synthase)
- GAN (gigaxonin)
- GRWD1 (glutamate rich WD repeat containing 1)
- GUCY1B2 (guanylate cyclase 1 soluble subunit beta 2 (pseudogene))
- H1-3 (H1.3 linker histone, cluster member)
- H2BC17 (H2B clustered histone 17)
- HIRIP3 (HIRA interacting protein 3)
- HPS6 (HPS6 biogenesis of lysosomal organelles complex 2 subunit 3)
- IGFBP6 (insulin like growth factor binding protein 6)
- IL4R (interleukin 4 receptor)
- IPO8 (importin 8)
- KCNF1 (potassium voltage-gated channel modifier subfamily F member 1)
- KCNN4 (potassium calcium-activated channel subfamily N member 4)
- KDM5C (lysine demethylase 5C)
- KIAA0513 (KIAA0513)
- KREMEN2 (kringle containing transmembrane protein 2)
- LYL1 (LYL1 basic helix-loop-helix family member)
- MAPK12 (mitogen-activated protein kinase 12)
- MATK (megakaryocyte-associated tyrosine kinase)
- NDST2 (N-deacetylase and N-sulfotransferase 2)
- NPM3 (nucleophosmin/nucleoplasmin 3)
- NUP62CL (nucleoporin 62 C-terminal like)
- PADI2 (peptidyl arginine deiminase 2)
- PAQR4 (progestin and adipoQ receptor family member 4)
- PECR (peroxisomal trans-2-enoyl-CoA reductase)
- PEX26 (peroxisomal biogenesis factor 26)
- PHLDA3 (pleckstrin homology like domain family A member 3)
- PIGT (phosphatidylinositol glycan anchor biosynthesis class T)
- PLA2G10 (phospholipase A2 group X)
- PLD2 (phospholipase D2)
- POLH (DNA polymerase eta)
- RAB3IL1 (RAB3A interacting protein like 1)
- RAMP1 (receptor activity modifying protein 1)
- REPS2 (RALBP1 associated Eps domain containing 2)
- RHPN1-AS1 (RHPN1 antisense RNA 1)
- RPAP1 (RNA polymerase II associated protein 1)
- RPL13P5 (ribosomal protein L13 pseudogene 5)
- RPRM (reprimo, TP53 dependent G2 arrest mediator homolog)
- RPS6KC1 (ribosomal protein S6 kinase C1)
- SEC61A2 (SEC61 translocon subunit alpha 2)
- SH2D4A (SH2 domain containing 4A)
- SHPK (sedoheptulokinase)
- SLC12A8 (solute carrier family 12 member 8)
- SLC16A2 (solute carrier family 16 member 2)
- SLC26A6 (solute carrier family 26 member 6)
- SLC27A5 (solute carrier family 27 member 5)
- SOX12 (SRY-box transcription factor 12)
- SPAG4 (sperm associated antigen 4)
- SYT17 (synaptotagmin 17)
- TAF15 (TATA-box binding protein associated factor 15)
- TAP1 (transporter 1, ATP binding cassette subfamily B member)
- TCTN2 (tectonic family member 2)
- TESK1 (testis associated actin remodelling kinase 1)
- TGFBRAP1 (transforming growth factor beta receptor associated protein 1)
- THBS3 (thrombospondin 3)
- TLR5 (toll like receptor 5)
- TSPAN14 (tetraspanin 14)
- TUBGCP5 (tubulin gamma complex component 5)
- TUT1 (terminal uridylyl transferase 1, U6 snRNA-specific)
- UEVLD (UEV and lactate/malate dehyrogenase domains)
- ULBP2 (UL16 binding protein 2)
- USB1 (U6 snRNA biogenesis phosphodiesterase 1)
- VASH1 (vasohibin 1)
- VAV1 (vav guanine nucleotide exchange factor 1)
- WDCP (WD repeat and coiled coil containing)
- ZFAND3 (zinc finger AN1-type containing 3)
- ZNF268 (zinc finger protein 268)
- ZNF668 (zinc finger protein 668)
